dyclonine-7423
Homo sapiens, Harmonizome dataset CMAP Signatures of Differentially Expressed Genes for Small Molecules

Set type: small molecule perturbation
Association: gene-small molecule associations by differential expression of gene following small molecule perturbation
Measurement: gene expression by microarray

Increased expression (98):
- PACS1 (phosphofurin acidic cluster sorting protein 1)
- GPR137 (G protein-coupled receptor 137)
- FLJ11292
- FGGY (FGGY carbohydrate kinase domain containing)
- FSTL3 (follistatin like 3)
- NDRG1 (N-myc downstream regulated 1)
- ABCC3 (ATP binding cassette subfamily C member 3)
- ATN1 (atrophin 1)
- ZNF446 (zinc finger protein 446)
- SLC24A3 (solute carrier family 24 member 3)
- ZSCAN32 (zinc finger and SCAN domain containing 32)
- BMAL1 (basic helix-loop-helix ARNT like 1)
- ZNF473 (zinc finger protein 473)
- ABCC4 (ATP binding cassette subfamily C member 4 (PEL blood group))
- CDK20 (cyclin dependent kinase 20)
- SLC48A1 (solute carrier family 48 member 1)
- RANBP3 (RAN binding protein 3)
- DGKE (diacylglycerol kinase epsilon)
- TMEFF1 (transmembrane protein with EGF like and two follistatin like domains 1)
- HTR1E (5-hydroxytryptamine receptor 1E)
- PLPP3 (phospholipid phosphatase 3)
- TPD52 (tumor protein D52)
- CD55 (CD55 molecule (Cromer blood group))
- WSCD1 (WSC domain sialate O sulfotransferase 1)
- TTC23 (tetratricopeptide repeat domain 23)
- ZNF609 (zinc finger protein 609)
- IL11 (interleukin 11)
- EPHB4 (EPH receptor B4)
- HMOX1 (heme oxygenase 1)
- DST (dystonin)
- WDR48 (WD repeat domain 48)
- TBX19 (T-box transcription factor 19)
- TAF1 (TATA-box binding protein associated factor 1)
- ARFRP1 (ARF related protein 1)
- INSR (insulin receptor)
- TMCO1 (transmembrane and coiled-coil domains 1)
- ZNF839 (zinc finger protein 839)
- SLC25A40 (solute carrier family 25 member 40)
- KIF3C (kinesin family member 3C)
- MLLT10 (MLLT10 histone lysine methyltransferase DOT1L cofactor)
- FLT4 (fms related receptor tyrosine kinase 4)
- WDR19 (WD repeat domain 19)
- LOC399491
- IL15RA (interleukin 15 receptor subunit alpha)
- USP34 (ubiquitin specific peptidase 34)
- ENPP4 (ectonucleotide pyrophosphatase/phosphodiesterase 4)
- ASPHD1 (aspartate beta-hydroxylase domain containing 1)
- MZF1 (myeloid zinc finger 1)
- FBXL15 (F-box and leucine rich repeat protein 15)
- VPS13D (vacuolar protein sorting 13 homolog D)
- KRABD4 (KRAB domain containing 4)
- PSG9 (pregnancy specific beta-1-glycoprotein 9)
- OPRPN (opiorphin prepropeptide)
- GRK2 (G protein-coupled receptor kinase 2)
- SMURF1 (SMAD specific E3 ubiquitin protein ligase 1)
- LRRC14 (leucine rich repeat containing 14)
- DUSP4 (dual specificity phosphatase 4)
- CYP2R1 (cytochrome P450 family 2 subfamily R member 1)
- ID4 (inhibitor of DNA binding 4)
- CNTNAP2 (contactin associated protein 2)
- ADCK2 (aarF domain containing kinase 2)
- GCLM (glutamate-cysteine ligase modifier subunit)
- USP27X (ubiquitin specific peptidase 27 X-linked)
- MIIP (migration and invasion inhibitory protein)
- UTP25 (UTP25 small subunit processome component)
- ZNF202 (zinc finger protein 202)
- PMAIP1 (phorbol-12-myristate-13-acetate-induced protein 1)
- SLC9D1 (solute carrier family 9 member D1)
- GID4 (GID complex subunit 4 homolog)
- OSGIN1 (oxidative stress induced growth inhibitor 1)
- ANKRD12 (ankyrin repeat domain 12)
- CTNS (cystinosin, lysosomal cystine transporter)
- ME1 (malic enzyme 1)
- AKR1C3 (aldo-keto reductase family 1 member C3)
- SPTBN1 (spectrin beta, non-erythrocytic 1)
- GABRB2 (gamma-aminobutyric acid type A receptor subunit beta2)
- BRF1 (BRF1 general transcription factor IIIB subunit)
- CLDN15 (claudin 15)
- PLAA (phospholipase A2 activating protein)
- EHBP1L1 (EH domain binding protein 1 like 1)
- ZNF141 (zinc finger protein 141)
- SGPL1 (sphingosine-1-phosphate lyase 1)
- LEPR (leptin receptor)
- PILRB (paired immunoglobin like type 2 receptor beta)
- H2AX (H2A.X variant histone)
- SLC7A11 (solute carrier family 7 member 11)
- RASSF1 (Ras association domain family member 1)
- ZFHX2 (zinc finger homeobox 2)
- VAMP1 (vesicle associated membrane protein 1)
- FGFR1 (fibroblast growth factor receptor 1)
- GGA3 (golgi associated, gamma adaptin ear containing, ARF binding protein 3)
- CAMK1 (calcium/calmodulin dependent protein kinase I)
- TXNRD1 (thioredoxin reductase 1)
- POFUT1 (protein O-fucosyltransferase 1)
- AKR1C2 (aldo-keto reductase family 1 member C2)
- AKR1C1 (aldo-keto reductase family 1 member C1)
- STX7 (syntaxin 7)
- KRT8 (keratin 8)

Decreased expression (98):
FAAP24 MYLIP EFNA4 PIP5K1C AUH BIK BMP4 SLC25A23 LOC202181 STAG3L4 MICALL2 FAM50B ASTE1 CERK MAGEH1 GJA1 TUBGCP5 STX17 ASB7 CISH RPAP1 SLC36A1 BAP1 SETD1A SEC61A2
ZNF586 PLEKHB1 YEATS2 BBS1 GRWD1 UBQLN4 GRB7 ATP8B2 CLSPN CAMKMT ARHGAP10 MGC12488 SIRT6 MEIS2 GCHFR TSPYL2 TFAP4 TMUB2 SCD5 NBEAL2 JUNB RHPN1-AS1 CHST10 TRMU CGREF1
INCENP TMEM53 TPCN1 CARD8 SNRPC FAM131A ZNF205 DEAF1 IRF9 ZNF629 MED15 ANKFY1 SP140L FAN1 FBXL6 SH2D4A FAAP100 ACADSB PRKRIP1 ONECUT2 FURIN BCAS1 CCDC85C RNF126P1 HECTD4
SGTA ANKRD40 FPGS PLPPR2 ZKSCAN3 SEZ6L2 EFNA1 LRRC8E TCTA VAV1 SPINK4 IRF7 SUV39H2 AMFR GNL3LP1 RPUSD2 SLC27A6 CNKSR1 HLA-J ARHGEF16 CLUHP3 CNNM4 COPZ1
